Organism: Mus musculus
Source: Enrichr library Gene Perturbations from GEO
Set type: genes differentially expressed after knockdown, knockout, mutation or overexpression of the named gene
Resource: http://www.ncbi.nlm.nih.gov/geo/

Up-regulated or higher (301):
Cndp2, Rsl1, Nrp, Tmem181b-ps, Tbcb, Dlg3, Sfxn3, Selp, Slc35e3, Gon4l, H2-Q7, Ighg3, A130004G11Rik, D030002E05Rik, Syce2, D2hgdh, Rtraf, Ly6c1, Rpl23a, C5ar1, Zfp866, Gsta4, Kansl2, Aldh1a1, Polr3gl,
Ndufb9, Atp6v1f, Rps27rt, Wdr3, Tmem80, Acot9, Anxa5, Rpl35, Ndufb11, Lst1, Spcs3, H2-Q6, Tfe3, Kmt2a, Gpc1, Hexa, Lrwd1, Snrpb, 2010004M13Rik, Psmb10, Gm5526, Gbp2b, Tbc1d2b, Snhg6, Fbxo9,
Cops8, Gm12508, Ubc, Trmt112, Cttn, Bccip, Mpo, Timmdc1, Tefm, Snap47, Ctbp1, Sash1, Hint1, Tgtp1, Pigp, Tmx4, Hsp90ab1, Acot6, Zfp36, Igkv8-30, Zfc3h1, Pink1, Ccnl1, Diaph1, Nnt,
Upf1, Znhit1, Hddc2, Iqgap2, Mrps18c, S100a5, Cited2, Hmgb3, Coa3, Fcf1, Irak3, Ndufa13, Stk10, Dap, Tk1, Tomm34, Nfyc, Gm12264, Cst3, C78339, Tcf20, LOC100505027, Erdr1x, Cfap410, Hmga1b,
Tigd3, Ms4a6c, Tspan33, Macf1, Polr2b, Ppil4, Pebp1, LOC100504128, 5330406M23Rik, Gm10401, Hyi, Lamtor4, Gm3373, Dusp1, Ino80c, Naip5, Bloc1s2, Ahsp, Plec, Hmgn3, Pros1, Cd74, Rplp2, GM3601, Tnip1,
Mir1931, Ndufa6, Spib, Adgrg1, Igkv12-46, Orc6, H2-Eb1, Ctsg, Igh-VJ558, Gltp, Ywhah, Hnrnpul2, Ubtf, Rpl41, Creb3, Egr1, Zfp512, S100a11, Myl6, 1110059G10Rik, Fos, Cbx6, Dusp5, Rbmxl1, Apobec3,
Pacs1, Ppib, Pex39, Ier3, Med7, Ncbp2as2, Ifi44l, A130088B03Rik, Tagap1, Ehbp1, Mob3a, Plaat3, Tfr2, Pstpip1, Phactr4, Usf2, Snrnp27, Urod, Ca1, Lpar6, Tnfrsf13c, Gm2897, MARC2, D7Ertd316e, Rps29,
Xist, Rpl13a, Kdelr1, Ubald2, Hscb, Wdr7, Cish, Tdp2, D10Ertd709e, Fus, Krt18, Tgm2, Rpl13, Snhg5, Mzt2, Tek, Mansc1, Mrps22, Ly6a, Tfec, Casp8, Myl10, Elmod3, 2310022A10Rik, Nup62,
Fabp5, Psmb9, Kxd1, Spsb4, Chfr, Aco2, Mars1, Rnase6, Ctps1, Igtp, Dnah11, Dock2, Paqr7, Hlf, Sppl3, Pcbd1, Atp6v0c, Fbxl14, Tpm3, Gata2, Zkscan6, Slc2a1, Ralb, Tmsb4x, Usp11,
Rpl14-ps1, Xrcc5, Gbp7, Tmco6, Fam120aos, Borcs5, Gm17586, Rplp0, Ubl7, Eif4a2, Khk, Trim65, Zfp12, Uqcc5, Man2a2, Gdpd3, Slc36a4, Smim7, Atp5f1e, Pgpep1, AI503301, Tma7, Glo1, Mak16, Gm9958,
Jund, Vim, Rnf126, Foxo4, Crlf2, Dhx57, Psma8, Rpl28, Sars1, Nlrc5, Slc35e2, Hint2, Ifi44, Fam219b, Yaf2, AU022434, Cenps, Ech1, Adipor1, Fnbp1, C1qtnf12, Rpl3, Ddb1, Mical3, Bud31,
Rbpms2, Dctpp1, 9430081I23Rik, Rgs1, Arhgap39, Nop53, Cadps2, Preb, Ndufa2, Larp1, Ccdc107, Tmem170b, Slc39a11, Ca9, Gng12, Zfp384, Prickle1, H2-T22, Eif3f, Inafm1, Zmpste24, Srp9, Rpl14, Ints15, A730056I06Rik,
D18ERTD232E

Down-regulated or lower (299):
2700079J08Rik, 4930579G24Rik, 6430706D22Rik, 9230111E07Rik, 9530053H05Rik, Adgrl4, Adi1, ADSS, Akap12, Alyref2, Ap1s3, Ap2s1, Ap3s1, Arf6, Arid1b, Arl3, Arl6ip5, Arpc3, Arpp19, Atf1, Atp1b3, Atp5mc3, Atp5me, Atp5mj, Atp5pd,
Atp6v0e, AW413774, B4galt1, Basp1, BC004004, BC031181, BC035044, BC094435, Bfsp2, Blmh, C78516, Calr, Camp, Casp2, Cbfb, Ccna2, Cd24a, Cd47, Cd52, Cd53, Cd81, Cdc123, Cdc42se2, Cdca8, Cdk19,
Cdk4, Cdk8, Cebpa, Chchd10, Chsy1, Cks2, Cldn25, Cnn3, Cnot9, Cox5a, Cox6a1, Cox7a2l, Coxfa4, Crip1, Csrnp2, Cst7, Ctse, Dazap2, Ddit4, Ddx17, Ddx3y, Dhx30, Dhx37, Dnajc25, Dntt,
Drosha, Dync1li2, Edf1, Efhd2, Ei24, Eif1b, Eif2s3y, Eif5a, Emd, Entpd4, Erh, Exosc9, Fam107b, Fam53c, Fbxl5, Fbxo7, Flt3, Fmnl2, Frmd6, Fundc1, Fxn, Gas5, Gatad1, Gcsh, Gdap2,
Glod4, Gm10482, Gm13430, GM19420, GM19558, Gm19579, Gm19980, GM20249, Gm4047, Gm5805, Gm6788, Gm8225, Gpat3, H2az2, H3c2, H3f5, Hars1, Higd2a, Hk2, Hnrnpk, Hpse, Hsd17b8, Hspd1, Ifi27, Ifi35,
Ifitm1, Igkv15-103, Igkv6-23, Iglc2, Iglc3, Igll1, Il1r1, Iws1, Jchain, Jup, Khsrp, Sco1, Klhl42, Klhl9, Lamtor3, Lbr, Lef1, Limd2, Lmnb1, LOC100048552, LOC100503721, LOC100504952, LOC100505062, LOC433053, LOC73899,
Mamdc2, Man1a, Manba, Mat2b, Mcm4, Mcts1, Med26, Mex3b, Mief2, Mier3, Mnd1, Mogs, Morf4l1-ps1, Morf4l2, Mrfap1, Mrpl12, Mrpl16, Mrps28, Mrps9, Mrto4, Mtln, Mtm1, Mtmr9, Nmi, Mzb1,
Naa30, Naxe, Ncf4, Ndufb8, Ndufs5, Ndufs7, Nfu1, Nkg7, Nme2, Nol10, Npm3-ps1, Nup85, Oaz1-ps, Ogt, Osbpl11, Padi2, Pan3, Parg, Parp11, Pclaf, Pdcl, Pdxp, Pfas, Phf5a, Phgdh,
Phpt1, Pkm, Pnp2, Poldip3, Polr2g, Pou2af1, Ppia, Ppp1ca, Ppp1cb, Psmb4, Psmb6, Psme2, Ptges3, Rag1, Ramac, Rbbp4, Rbm8a, Rcan3, Rnaset2b, Rnf40, Rpl39-ps1, Rpl7-ps8, Rps2, Rps27l, Rps6,
Rps9, Rragc, Rrs1, Rsl24d1, Rsrp1, S100a8, S100a9, Sdc4, Sdf2, Sell, Serinc3, Serp1, Shisa5, Sinhcaf, Sirt3, Slc14a1, Slc22a3, Slc25a14, Slc25a24, Slc30a5, Slc35b3, Slc35f5, Slco3a1, Smim14, Snapin,
Snhg8, Snrpg, Snx17, Spdyaos, Srek1, Srp14, Srsf7, Srsf9, Stx16, Sumo1, Supt4b, Taf5, Taf9-ps, Tcea1, Tdg, Tent4b, Tes3-ps, Timm10, Timm21, Tjp1, Tm2d3, Tmem18, Tmem223, Tmem86a, Tmx1,
Tnfsf10, Trim17, Trir, Tuba1a, Tuba1b, Tubb5, Tubgcp3, Ube2g1, Ugdh, Uqcrb, Utp15, Vmp1, Vpreb1a, Vpreb1b, Wdr48, Wfdc17, Wfdc18, Ywhaz, Zbed4, Zfp280c, Zfp622, Zfp654, Zfp706, Zfp871

Gene set: Tet2 KO mouse GSE27816 sample 456
Study: GSE27816
